Organism: Homo sapiens
Source: CM4AI KOLF21J CRISPRi Gene Perturbation Atlas, Harmonizome

Up-regulated genes (163):
ABCG8, ACER1, ADGRG1, ADH1A, AIPL1, AJM1, ALG10B, ANKRD34A, ANXA2R, APOL3, AQP1, AQP8, ARHGAP15, ATP8B4, AZGP1, BLID, BTC, C16orf78, C22orf42, C5orf46, CALHM3, CARD9, CCL24, CCL28, CD33,
CEBPE, CEP162, CFI, CGB7, CHRM1, CLDN9, CLEC3A, CNTF, CPLX1, CSNK2A2IP, CSRP3, DBX2, DENND2A, DLX3, DPYSL4, EDN3, EFCAB6, ELSPBP1, ESPNL, FAM135B, FAM153A, FARS2, FBXL16, FGL1, FNDC8,
FOXE1, FZD1, GALNT15, GAS2, GBP6, GDF7, GLUD2, GMEB2, GRAMD1B, GRIN2C, GTF2IRD2B, H3C8, HBP1, HCRTR1, HKDC1, HS3ST6, HSFX3, HTR5A, IAPP, IGDCC3, IL10RA, INSM2, INSRR, INTS11, IRX4,
KCNA6, KCNJ4, KLK15, KRABD1, KRT78, LHFPL7, LHX2, LINGO2, LOC124903317, LRRC38, LRRC46, LY86, MAU2, MGAM2, MPP4, MS4A13, MSMP, MYBPC3, MYL4, MYO7B, MYOCOS, NALCN, NECTIN1, NLRP3, NLRP9,
NOTUM, NPAS4, NPFF, NXPE1, NXPE2, OAS2, OPN5, OR14A16, OR2B6, OR2D3, OR52N2, P4HTM, PASD1, PERM1, PIGZ, PLEKHG1, PPP1R27, PPP4R2, PRKAB2, PRSS1, RAD21L1, RGS11, RILPL1, RS1, SCIN,
SCPPPQ1, SEC14L3, SELENOO, SERPINA5, SHOX2, SIGLEC1, SIL1, SLC22A24, SLC35G5, SLC40A1, SLC6A13, SMIM5, SMIM8, SMYD1, SPATA31E1, SPEM1, SST, STMN4, SULT1C3, SULT4A1, SUPT20HL1, SWAP70, TBC1D21, TBC1D3I, TEX48,
TGM4, TLX2, TMEM255A, TNFRSF9, TRPM8, TSHB, TSPAN16, UCN, USP38, VAX2, WFDC6, YY2, ZAR1L

Silenced gene: NACC2
